Organism: Homo sapiens
Source: Enrichr library LINCS L1000 Chem Pert
Set type: genes differentially expressed after treatment with a drug or compound
Resource: https://clue.io/

Up-regulated or higher (158):
ABI2, ABI3BP, ACO2, ADGRL4, ADH5, AHCYL2, AIPL1, ANKRA2, APOE, APPBP2, ARHGAP28, ARMCX6, ARPP19, ASB4, BAP1, BAZ2A, BCL7C, BEST2, BIN3-IT1, BRMS1, BUB1, C11orf71, C1orf116, C2CD2L, C2orf68,
C2orf72, C5, C6orf62, CA12, CACTIN, CALM1, CAPZA2, CBFA2T2, CCDC59, CCKBR, CCND2, CCND3, CCR9, CD2BP2, CD4, CDC45, CDS2, CEACAM1, CEP68, CHRDL1, CLCN4, CLCN7, CLEC4A, CLU, CNR1,
CNTN1, COL18A1, COL1A1, CPNE3, CR2, CREBBP, CTDSP2, CTRB2, CTSE, CYP2A7, CYP2R1, DNAJC22, DPM3, DPYD, DR1, EDEM3, EEF1D, EFR3B, EI24, ENSA, EPHA3, EPOR, FAM174C, FBXL12, FBXO24,
FYN, GAA, GBE1, GM2A, GMDS, GSTT4, GYG2, GYPA, GZMH, H2BC4, HEBP1, HLF, HLTF, HMBS, HRC, HRH3, HSD17B12, IL1R1, INKA2, ITIH4, ITPR1, KCNK1, KCNQ1, KLF9, KMO,
LDLR, MAP2K2, MAPK11, MEAK7, MEIS3P1, MIA2, MOG, MYNN, MYO10, NAXD, NBR1, NCR3, NFIB, NFKBIA, NOSIP, NOTCH1, NPM1, NR0B1, NR0B2, ODAD2, ODR4, OGFOD3, OXSR1, P2RY13, P4HA2,
P4HTM, PAGR1, PCGF2, PIGF, PRCP, RAB3GAP2, RAD50, RASA1, RASGRF1, RBMX, RNMT, RPA2, SHTN1, SKP1, SLC17A7, SORBS3, SZRD1, TAF1A, TCP10L3, TEDC2, TMEM131L, TNFRSF4, TRAPPC11, TUBB6, UBQLN2,
VWA7, YME1L1, ZNF33B, ZNF83, ZNF862, ZNF91, ZPBP, ZWINT

Down-regulated or lower (93):
- MACF1 (microtubule actin crosslinking factor 1)
- IGHM (immunoglobulin heavy constant mu)
- FGL1 (fibrinogen like 1)
- PLSCR2 (phospholipid scramblase 2)
- RUVBL1 (RuvB like AAA ATPase 1)
- TOP2A (DNA topoisomerase II alpha)
- H3C8 (H3 clustered histone 8)
- ACKR2 (atypical chemokine receptor 2)
- NUS1P3 (NUS1 pseudogene 3)
- TACC2 (transforming acidic coiled-coil containing protein 2)
- ASF1A (anti-silencing function 1A histone chaperone)
- GAS8-AS1 (GAS8 antisense RNA 1)
- CCDC81 (coiled-coil domain containing 81)
- PRR15L (proline rich 15 like)
- GNPDA1 (glucosamine-6-phosphate deaminase 1)
- ARHGAP19 (Rho GTPase activating protein 19)
- CLDN7 (claudin 7)
- DDX3X (DEAD-box helicase 3 X-linked)
- HHLA1 (HHLA1 neighbor of OC90)
- RECK (reversion inducing cysteine rich protein with kazal motifs)
- CLN5 (CLN5 lysosomal BMP synthase)
- DOCK9 (dedicator of cytokinesis 9)
- BCR (BCR activator of RhoGEF and GTPase)
- JMJD6 (jumonji domain containing 6, arginine demethylase and lysine hydroxylase)
- FGF14 (fibroblast growth factor 14)
- SLC29A1 (solute carrier family 29 member 1 (Augustine blood group))
- NRAS (NRAS proto-oncogene, GTPase)
- PSPH (phosphoserine phosphatase)
- CACNG1 (calcium voltage-gated channel auxiliary subunit gamma 1)
- DMAC2L (distal membrane arm assembly component 2 like)
- CDC14A (cell division cycle 14A)
- TGFB3 (transforming growth factor beta 3)
- DSP (desmoplakin)
- CASP3 (caspase 3)
- COASY (Coenzyme A synthase)
- ACSL5 (acyl-CoA synthetase long chain family member 5)
- DMP1 (dentin matrix acidic phosphoprotein 1)
- TMEM243 (transmembrane protein 243)
- AMMECR1 (AMMECR nuclear protein 1)
- CBS (cystathionine beta-synthase)
- DPP6 (dipeptidyl peptidase like 6)
- ACTR2 (actin related protein 2)
- CALY (calcyon neuron specific vesicular protein)
- BCKDK (branched chain keto acid dehydrogenase kinase)
- HFE (homeostatic iron regulator)
- CDK5RAP3 (CDK5 regulatory subunit associated protein 3)
- AMIGO2 (adhesion molecule with Ig like domain 2)
- DYNC1LI2 (dynein cytoplasmic 1 light intermediate chain 2)
- CISD1 (CDGSH iron sulfur domain 1)
- YRDC (yrdC N6-threonylcarbamoyltransferase domain containing)
- NPR2 (natriuretic peptide receptor 2)
- DBP (D-box binding PAR bZIP transcription factor)
- PRP4K (pre-mRNA processing factor kinase PRP4K)
- APEX1 (apurinic/apyrimidinic endodeoxyribonuclease 1)
- ALMS1 (ALMS1 centrosome and basal body associated protein)
- KLHL21 (kelch like family member 21)
- NIPSNAP1 (nipsnap homolog 1)
- ANK2 (ankyrin 2)
- ALX3 (ALX homeobox 3)
- BTD (biotinidase)
- LLPH (LLP homolog, long-term synaptic facilitation factor)
- ACTL7A (actin like 7A)
- PHKA1 (phosphorylase kinase regulatory subunit alpha 1)
- ADARB1 (adenosine deaminase RNA specific B1)
- GRIN1 (glutamate ionotropic receptor NMDA type subunit 1)
- MTCL1 (microtubule crosslinking factor 1)
- BTBD3 (BTB domain containing 3)
- SGF29 (SAGA complex associated factor 29)
- BCL10 (BCL10 immune signaling adaptor)
- ADAM12 (ADAM metallopeptidase domain 12)
- GABRR2 (gamma-aminobutyric acid type A receptor subunit rho2)
- CEP57 (centrosomal protein 57)
- ALDH18A1 (aldehyde dehydrogenase 18 family member A1)
- ARNT2 (aryl hydrocarbon receptor nuclear translocator 2)
- ATP2A3 (ATPase sarcoplasmic/endoplasmic reticulum Ca2+ transporting 3)
- CYLD (CYLD lysine 63 deubiquitinase)
- KDELR2 (KDEL endoplasmic reticulum protein retention receptor 2)
- VIPAS39 (VPS33B interacting protein, apical-basolateral polarity regulator, spe-39 homolog)
- CD6 (CD6 molecule)
- RFX5 (regulatory factor X5)
- UBE3C (ubiquitin protein ligase E3C)
- ELK4 (ETS transcription factor ELK4)
- PCM1 (pericentriolar material 1)
- ALDH6A1 (aldehyde dehydrogenase 6 family member A1)
- CLTC (clathrin heavy chain)
- CILP (cartilage intermediate layer protein)
- BAHCC1 (BAH domain and coiled-coil containing 1)
- FGA (fibrinogen alpha chain)
- ADSS2 (adenylosuccinate synthase 2)
- TRPM3 (transient receptor potential cation channel subfamily M member 3)
- G3BP2 (G3BP stress granule assembly factor 2)
- JADE2 (jade family PHD finger 2)
- IDUA (alpha-L-iduronidase)

Gene list: CPC006 HCT116 6H-bi 2536-10.0
